Organism: Homo sapiens
Source: Harmonizome dataset NIBR DRUG-seq U2OS MoA Box Gene Expression Profiles
Set type: drug perturbation
Association: gene-drug perturbation associations by differential expression of gene following drug perturbation
Measurement: gene expression by RNA-seq

Increased expression (22):
KRT81, APRT, CSNK2B, TIMM8B, HSPB1, IDH3G, RPL18A, PKMYT1, NQO1, SELENOM, GSDMD, COX6B1, ROMO1, PAFAH1B3, CDC20, TUBB, SLC12A7, LGALS1, RPP21, HSD17B10, GPX1, ATP5F1D

Decreased expression (6):
NADK2, RNF7, PORCN, PSMG2, MTHFD2, ATP5PF

Gene set: AC-91-ME22_1uM
Dose=1uM, (R)-Aminoglutethimide (Novartis, 86488)
Link: https://pubchem.ncbi.nlm.nih.gov/compound/86488
